AC-67-ZF49_0.01uM
Homo sapiens, Harmonizome dataset NIBR DRUG-seq U2OS MoA Box Gene Expression Profiles

Dose=0.01uM, Mirtazapine, 5-HT3 Antagonists;5-HT2A Antagonists;alpha2-Adrenoceptor Antagonists targeting HTR2A (Novartis, 4205)

Link: https://pubchem.ncbi.nlm.nih.gov/compound/4205
Set type: drug perturbation
Association: gene-drug perturbation associations by differential expression of gene following drug perturbation
Measurement: gene expression by RNA-seq

Increased expression (2):
BLVRB, ITGAM

Decreased expression (3):
LMF2, MED27, WDFY3
